Gene list: CRCGN012_HEPG2_24H:M20
Species: Homo sapiens
Database: Harmonizome dataset Carcinogenome Chemical Perturbation Carcinogenicity Signatures
Description: pregnenolone 10.63 um perturbation at 24 h in HEPG2 (Carcinogenome)
Set type: small molecule perturbation
Association: gene-small molecule perturbation associations by differential expression of gene following small molecule perturbation
Measurement: gene expression by L1000 assay

Increased expression (29):
PPARG, CSK, GPER1, LCN2, TIAM1, CLPX, UBQLN2, MNAT1, TBP, EPHB2, P4HTM, INTS3, HERC6, INPP4B, CCL2, SATB1, MYLK, NMU, PAF1, TEX10, VPS28, IKZF1, CYCS, CHN1, KCNK1,
COPS7A, SHC1, MEST, CBR3

Decreased expression (21):
ADI1 CCNB2 DNM1L CDC20 LDHD GOLT1B IARS2 CNDP2 PEG10 EGF OXA1L CCNB1 DHRS7 FASTKD5 ST6GALNAC2 TUBB6 CD320 GNA11 DNAJB6 EIF5 AKAP8
